# MCF7 RESMINOSTAT 1ΜM 24H

Organism: Homo sapiens
Source: Enrichr library Sciplex Drug Perturbation Signatures 2025
Set type: genes differentially expressed after treatment with a drug or compound
Resource: https://jaspar.elixir.no/

Up-regulated or higher (498):
ABCA12 ABL2 ACTN4 ADGRV1 AHCTF1 AKAP1 AKIRIN2 AMIGO2 AMZ1 ANK3 ANKMY2 ANO10 AOPEP AQP3 AREG ARFGEF3 ARHGAP12 ARHGAP18 ARHGEF2 ARID5B ARL3 ARL8B ASCC3 ATIC ATOSA
ATP13A1 ATP2B4 ATP5F1E ATP6V0A1 ATP6V0E1 ATP8A2 ATRNL1 B4GALT1 BABAM2 BASP1 BAZ2B BBX BCAS1 BCAS3 BMERB1 BMP5 BROX BRWD3 BST2 CABLES1 CALU CAP1 CAPN8 CAV1 CCDC186
CCDC7 CCDC83 CD109 CD24 CD44 CD47 CD55 CDC73 CDK18 CDPF1 CDV3 CDYL CELSR2 CEMIP2 CEP290 CERCAM CERS4 CGN CHST11 CHST12 CHURC1 CLASP2 CLDN3 CLDN4 CLHC1
CLIC4 CLTC CLU CNN2 CNOT2 COBLL1 COL4A5 COL4A6 COL5A1 COMT COX6C COX7A2 COXFA4 CPEB2 CREB3L2 CRKL CRYBG1 CSRP1 CTNND1 CTSD CYP1B1 CYP24A1 CYTH1 DCTN1 DECR1
DENND2C DFFA DHCR24 DLC1 DNAJC22 DNM1 DNMBP DRAM1 DSC3 DSCAM DSG2 DSPP DST DSTN DTNA DTWD1 DUSP4 EDA EEF1A2 EEIG1 EEIG2 EFNA5 EGR1 EHMT2 ELF3
ELOF1 ELOVL6 EML2 EMP2 EPB41L1 EPS15 ERBB4 ERC1 ERC2 ERLEC1 ERRFI1 ESCO1 F11R FBXO16 FER FERMT2 FHIT FILIP1L FLNA FMR1 FN1 FNDC3B FOS FOSB FOXJ3
FOXP1 FRAS1 FTH1 FXR1 GATA3 GFRA1 GGNBP2 GIPC1 GLO1 GLRA3 GNAI2 GNB5 GNS GPR160 GPRC5A GREB1 GRHL2 GRN GSK3B GSN H2AJ H2BC8 HCFC1R1 HIBADH HIF1A
HIPK2 HMCN1 HSF1 HSH2D HSPB1 IARS2 IFI27 IGF1R IGFBP4 IGFBP5 IGSF1 IMMP2L INSIG1 INVS IQCN IRS1 ITGB1 ITPKC ITPRID2 JAK2 JAZF1 JUN KCNK6 KCTD2 KDELR2
KDM5B KDM7A KIF13B KIF3B KLF12 KLF6 KLHDC3 KLHL13 KLHL5 KRR1 KRT10 KRT18 KRT19 KRT8 KRT80 KRT81 KYAT1 KYNU LAPTM4A LDLR LGALS1 LGALS3 LIMK2 LITAF LMBRD1
LMCD1 LOXL2 LPP LRMDA LRP10 LRP1B LTBR LYPD6B LYSMD3 LYST MACC1 MAGED1 MAL2 MAN1A1 MANF MAP1B MAP2K5 MAP3K1 MAP3K13 MAPK10 MARCKS MAST4 MDK MDM2 MED13L
MGLL MGP MGST1 MIER1 MORF4L2 MPP2 MPP7 MRPS10 MRRF MSI2 MTG2 MUC1 MUC16 MUSK MVP MXD1 MYADM MYH14 MYL12A MYL6 MYO19 N4BP3 NAALADL2 NALF1 NAV1
NAV2 NCAM2 NCEH1 NCKAP1 NCOA3 NDUFA2 NECAB1 NEK9 NFIA NIPSNAP1 NOCT NQO1 NR2F2 NR4A1 NR4A3 NRAS NRIP1 NUBPL OGA ORAI2 OSGIN2 PALLD PARD6B PARP9 PAWR
PCDHB16 PCSK2 PDCD4 PDIA5 PDXK PEX11A PHACTR2 PHB2 PHF21A PIK3CB PIP5K1A PKP4 PLD3 PLEKHF2 PLS1 POLR2B POLR3A POTEF PPIA PPM1A PPM1E PPP1R13B PRDX2 PRKCSH PRLR
PRRT3 PSMD4 PSME4 PTBP2 PTGR1 PTMS PTPN11 PTPN13 PTPRK QKI QPRT RAB11FIP1 RAB29 RAB31 RAB8B RACK1 RAD23B RAD51B RASGRP1 RBM47 RDX REEP5 RERG RHOD RIMS2
RIPK1 RIPOR3 RNASEK RNF11 RNF19A RNF223 RNF24 RORA RPL18 RPL28 RPL35A RPP38 RPRD1A RUNX1 S100A10 S100A11 S100A14 S100A6 S100P S100PBP SACK1B SAMD12 SAMD4A SCAMP1 SCAMP4
SCD SCMH1 SEC24B SEMA3B SEPTIN11 SERPINB6 SEZ6L2 SFTPA2 SGCG SH2D4A SHISA9 SHTN1 SKIL SLC10A7 SLC25A24 SLC25A25 SLC25A42 SLC30A7 SLC35F6 SLC38A1 SLC39A6 SLC6A14 SMIM14 SMIM8 SNX27
SNX29 SOX4 SP100 SPATS2 SPTBN1 SPTSSB STAP2 STARD10 STARD13 STC2 STOM STOX2 STX12 SUMF1 SVIL SYNJ2BP SYT12 TACSTD2 TANC2 TBC1D22B TDRD1 TENM3 TEX14 TGFB2 THBS1
THEM6 THRB TIMP3 TLE5 TMED10 TMEM64 TMEM65 TMSB10 TNFRSF11B TNNT1 TNRC18 TNS3 TOP2B TPD52 TPD52L1 TPM1 TPM4 TRAFD1 TRAM1 TRIM2 TRIM37 TRIM66 TSC22D2 TSPAN15 TSPAN17
TTBK2 TTC39A TUBA1A TUFT1 TXNRD1 UBA6 UBAP2 UBE2K UBL3 UBL4A UBR4 UGDH ULK4 UPK2 USP3 USP32 USP48 USP6NL VAV3 VCF1 VCL VEZT VIRMA VMP1 VPS50
WBP1L WDR89 WWOX XBP1 XKR6 XYLT1 YWHAZ ZBTB4 ZDHHC7 ZFAND6 ZFHX2 ZKSCAN1 ZMYM2 ZMYND8 ZNF217 ZNF277 ZNF445 ZNF621 ZNF703 ZNF704 ZNF710 ZSWIM6 ZYX

Down-regulated or lower (499):
AARS1, ABHD2, ABTB2, ACAP2, ACBD6, ACLY, ADAMTS19, ADAR, ADARB1, ADCY9, ADI1, AGAP1, AGFG1, AHI1, AK1, AKAP13, AKAP9, ALMS1, ANAPC5, ANKRD11, ANKRD17, ANKS1B, ANLN, ANP32B, ANXA2,
APBB2, APPBP2, APRT, ARFGEF2, ARHGAP35, ARID1B, ARID4B, ARTN, ASAP1, ASAP2, ASH1L, ASPM, ATAD2, ATP2B1, ATP9A, ATRAID, ATXN1, ATXN2, ATXN7L1, BAZ1A, BAZ1B, BIRC6, BMP7, BMPR2, BPTF,
BRCA2, BRD4, BRI3BP, BRIP1, BTBD7, BTBD9, CA12, CADM1, CALCR, CAMKMT, CANX, CBX5, CCSER1, CDC14A, CDK13, CDR2, CELF1, CELSR1, CENPE, CENPF, CENPP, CEP350, CHCHD3, CHD4, CHD8,
CHLSN, CKAP5, CLOCK, CMIP, CMSS1, CMTM4, CNKSR3, CNOT4, COMMD10, COP1, COPE, COX4I1, COX8A, CREB1, CREBBP, CSDE1, CSE1L, CST3, CTNND2, CUX1, CYBA, CYP20A1, CYRIB, DAG1, DCAF10,
DCAF7, DCDC2, DDX42, DDX56, DENND1A, DGKH, DHDDS, DHX15, DHX9, DLG1, DNAJC1, DNAJC5, DNM2, DNPEP, DYNC1H1, DYNC2I2, E2F3, ECPAS, EEF1D, EHMT1, EIF3A, EIF4G1, ELAPOR1, ELF2, ELP2,
EML4, ENSA, EPHA4, EPHA6, ESR1, EVL, EZH2, FAF1, FANCA, FANCI, FANCM, FASN, FAU, FBXL17, FCHSD2, FGF13, FNBP4, FOXA1, FOXK1, FREM2, FRS2, FRYL, FZR1, G2E3, G3BP1,
GALNT10, GAPDH, GEN1, GFPT1, GLG1, GLYR1, GMDS, GNAQ, GOLGB1, GPHRA, GRB2, GSE1, GTF2IRD2B, H2AC6, H3-3B, HDLBP, HEATR6, HERC2, HM13, HNRNPC, HNRNPD, HNRNPF, HNRNPM, HNRNPU, HS6ST3,
HSP90AA1, HSP90AB1, HSP90B1, HSPA9, IDE, IFI6, INPP4B, IQGAP1, ITGB4, ITGB5, JMJD1C, KANSL1, KAT6B, KDM2A, KDM3B, KIF13A, KIF2A, KMT2D, KNL1, KNTC1, KPNA3, KPNB1, LAMP2, LARGE1, LARP4B,
LDLRAD4, LLGL2, LOC112694756, LRBA, LRCH3, LRIF1, LRIG1, LRPPRC, LRRC58, LUC7L, MACF1, MACROD2, MALRD1, MAN2A1, MAP3K3, MAP4, MAP4K3, MARK3, MARVELD2, MAST2, MCCC2, MCM4, MDGA2, MED13, MICU1,
MICU2, MINDY2, MIS18BP1, MKI67, MROH1, MRPL13, MRTFB, MTDH, MYO5C, MYO9A, MYOF, NAP1L1, NCAPG2, NCOA1, NCOR1, NDUFAF6, NDUFS1, NEBL, NECTIN2, NEO1, NFAT5, NFATC2IP, NHERF1, NKTR, NOL11,
NOP58, NPAS3, NPDC1, NPEPPS, NPM1, NRG3, NSD2, NSMCE2, NT5C3A, NUCKS1, NUFIP2, NUP155, NUP160, NUP98, OS9, P4HB, PA2G4, PABPC1, PACS1, PAFAH1B1, PAN3, PARD3B, PBRM1, PCNT, PCNX4,
PCSK6, PDE8A, PDIA3, PDS5A, PEAK1, PEBP1, PFKL, PFN1, PHC3, PHIP, PHPT1, PHYKPL, PICALM, PIK3R1, PITPNC1, PKM, PKN2, PLEKHA7, PLXDC2, PMEPA1, POLR1A, PPDPF, PPM1D, PPP1CA, PPP6R2,
PPP6R3, PREX1, PRICKLE2, PRKAR1B, PRKAR2A, PRKCA, PRKCE, PRKD2, PRKDC, PRKRIP1, PRPF6, PRR11, PRRC2B, PSEN1, PTGES3, PTK2, PTPN1, PTPRG, PUM2, PUS7, QSOX1, R3HDM1, RAB10, RAB11FIP3, RAB22A,
RABEP1, RABEP2, RABL6, RAD21, RAD51C, RAD9A, RALY, RAPGEF1, RASAL2, RBFOX2, RBM15, RBM4, REV3L, RFWD3, RGS3, RGS6, RHBDD2, RNASE1, RNF115, RNF216, RPL12, RPL13A, RPL15, RPL23A, RPL30,
RPL37A, RPL4, RPL5, RPL7A, RPLP1, RPN2, RPRD2, RPS12, RPS2, RPS27, RPS29, RPS6KA5, RPS6KB1, RPS7, RRP1B, RSBN1L, RSF1, RSRC1, RTN4RL1, RYK, SAPCD2, SBNO1, SCAF11, SCAF8, SCAMP3,
SDK1, SEC31A, SENP6, SET, SETD3, SF3B3, SH3D19, SHANK2, SIDT1, SIN3A, SIPA1L1, SIPA1L3, SKA2, SLC12A2, SLC1A5, SLC24A3, SLC25A29, SLC35E1, SLF2, SMAD3, SMARCA4, SMC4, SMCHD1, SMURF1, SMYD3,
SNTB2, SNX6, SOS1, SOS2, SP3, SPIDR, SPIRE1, SQLE, SREBF1, SRMS, SRPK2, SRRM1, SRRM2, SSR4, ST6GALNAC2, STK24, STRBP, SULF2, SUPT16H, SYNCRIP, SYNE2, SYTL2, TAB2, TACC1, TAF3,
TANK, TAOK3, TAPBP, TASOR2, TBC1D5, TBC1D9, TBCA, TCERG1, TCF12, TCF25, TET3, TFDP2, TFF1, TFF3, THSD4, TIAM1, TLK1, TMBIM6, TMEM165, TMOD3, TMPRSS4, TMTC2, TNPO3, TOP1, TOP2A,
TPI1, TPR, TPT1, TRAPPC9, TRIM28, TRIM33, TRIO, TRPM7, TRPS1, TSC22D1, TUBA1B, TUBB4B, TUBD1, TXN2, UBE2D2, UBE2G2, UBE2Z, UBE4B, UBR3, UPF2, USP34, UVRAG, VCP, VGLL4, VKORC1L1,
VPS13A, VPS13B, VPS72, VTI1A, WDFY3, WDHD1, WDR20, XPO1, XPR1, XRCC5, YWHAB, YY1, ZBTB35, ZBTB7A, ZER1, ZFAND3, ZFP64, ZNF106, ZNF148, ZNF251, ZNF609, ZNF83, ZNRF1, ZZZ3
